Organism: Homo sapiens
Source: Enrichr library LINCS L1000 Chem Pert
Set type: genes differentially expressed after treatment with a drug or compound
Resource: https://clue.io/

Up-regulated or higher (78):
AAMDC, ADAM10, ADH5, ALDH3A1, AP2S1, APOE, ARHGAP12, ASRGL1, ATP11A, BTBD2, C11ORF48, C2CD5, C5, CA4, CCL25, CCR9, CD40, CDH3, CDHR1, CEP76, CLTB, COL8A2, CPD, CRTC1, CTF1,
CYP2J2, CYP2W1, DBH, DCAF10, DNAH9, DRD2, DYNC2LI1, EDA, EFCAB11, EI24, EIF1AX, EIF3D, EMX1, EPAS1, EPOR, ERLIN1, FBXO9, FERRY3, FLAD1, FOXC2, GRID2, GYS1, H2BC8, HDAC6, HSD17B11,
HSP90B1, HSPH1, IGHM, INF2, JUN, KLHL9, LOX, MAIP1, MAP4K5, MELK, MNAT1, MVB12B, NMT1, NPRL3, PDIA3, PDLIM4, PPCDC, PTK2B, PTPRO, RBM15B, SLC27A3, SNCA, SOS2, TBC1D31, TRIM13,
UBE2C, WASHC3, ZBTB3

Down-regulated or lower (42):
- DCK (deoxycytidine kinase)
- CCDC40 (coiled-coil domain 40 molecular ruler complex subunit)
- FOXG1 (forkhead box G1)
- ATP5MJ (ATP synthase membrane subunit j)
- RNMT (RNA guanine-7 methyltransferase)
- GRN (granulin precursor)
- ADA (adenosine deaminase)
- CCDC33 (coiled-coil domain containing 33)
- DSN1 (DSN1 component of MIS12 kinetochore complex)
- PPP1R12B (protein phosphatase 1 regulatory subunit 12B)
- ABHD2 (abhydrolase domain containing 2, acylglycerol lipase)
- AKTIP (AKT interacting protein)
- CADM4 (cell adhesion molecule 4)
- COLGALT2 (collagen beta(1-O)galactosyltransferase 2)
- DRAM1 (DNA damage regulated autophagy modulator 1)
- CCDC92 (coiled-coil domain containing 92)
- CPN2 (carboxypeptidase N subunit 2)
- CNIH1 (cornichon family member 1)
- ACKR1 (atypical chemokine receptor 1 (Duffy blood group))
- DCPS (decapping enzyme, scavenger)
- GFUS (GDP-L-fucose synthase)
- CLEC4M (C-type lectin domain family 4 member M)
- APBB2 (amyloid beta precursor protein binding family B member 2)
- CATSPERZ (catsper channel auxiliary subunit zeta)
- LHCGR (luteinizing hormone/choriogonadotropin receptor)
- LYRM1 (LYR motif containing 1)
- PCLAF (PCNA clamp associated factor)
- CALM1 (calmodulin 1)
- CTNNA1 (catenin alpha 1)
- CLDN7 (claudin 7)
- VPS51 (VPS51 subunit of GARP complex)
- DCP1A (decapping mRNA 1A)
- PPIG (peptidylprolyl isomerase G)
- EHD1 (EH domain containing 1)
- BZW1 (basic leucine zipper and W2 domains 1)
- DNASE1L1 (deoxyribonuclease 1 like 1)
- HBS1L (HBS1 like translational GTPase)
- PSMB10 (proteasome 20S subunit beta 10)
- C19orf53 (chromosome 19 open reading frame 53)
- DSCR4 (Down syndrome critical region 4)
- AHNAK (AHNAK nucleoprotein)
- CASP1 (caspase 1)

Gene list: CPC001 HA1E 6H-cyclosporine-10.0
